# NVL

Organism: Homo sapiens
Source: CM4AI KOLF21J CRISPRi Gene Perturbation Atlas, Harmonizome

Up-regulated genes (335):
ACCS, CCDC174, SPDYE21, ACY3, SIT1, XG, NRGN, PLA2G7, INHA, ADAM15, CHRFAM7A, CENPVL3, SLC37A4, ARRB2, TAF9, DCDC2, ATOSB, TAC1, ASNS, GDPD3, TM4SF19, DENND1C, C11orf98, USP30, GOLGA8K,
IFIT3, GPRIN1, GPKOW, CFAP418, HCN4, KIF25, C2orf15, ITGB3, OR52H1, H2BC9, GHRHR, SUCO, NPIPA8, HCRTR1, ZNF180, NPHP3, CCDC200, CEACAM19, EDDM13, FHIP1B, GAMT, PLAC8, MLXIPL, NBPF1, C1orf216,
ZPLD1, UBE2U, MCL1, LIX1L, ANKRD36C, PCDHGA11, LGALS2, ZNF554, FAM178B, TENT5D, NHLH1, BST1, SAMD10, CDPF1, PCDHGA1, MYH3, MATN3, ATP13A1, ALS2CL, NALCN, C5orf63, RIPOR1, LMTK1, DOP1B, TSPAN4,
TAP1, HCRTR2, KLHL6, SLC52A3, CHST13, SMARCD3, TBX19, PLA2G10, RNF112, ZNF214, DPEP1, IL20RB, JPH2, PRSS38, TAS2R13, PTPRR, SAMD14, METTL24, NMNAT2, MGAT4A, TIE1, OGFOD2, MDH1, POU2F3, PRMT8,
SCIMP, OR2A12, GABRA1, HENMT1, BAMBI, ARHGAP25, PCP4, PNPO, ODAD3, AIDA, TMEM62, SLC41A2, SPATA2, SYNPO, CNEP1R1, DSN1, SLC4A10, FAM163B, ARGFX, DSCAM, NPIPA2, RSPH14, ZHX1, PLAGL1, ZNF536,
CD79B, SOX9, TMEM61, KLK8, MOK, C19orf84, CTU1, TNR, ORAI2, CD72, TMEM43, BTBD18, GDPD4, FZR1, GLIS1, AHRR, TMC4, TM6SF1, FCHSD1, RNF14, EPDR1, CLIC6, GUCY2D, RIPPLY3, SOS1,
CARMIL2, ALOX12, TRIM72, CDH6, RNFT1, DUSP13B, ZNF777, PAG1, HJV, LYAR, DPH7, ZBTB47, NAP1L5, IMMT, TMEM204, MTMR10, EXO5, PIANP, SAXO6, SORL1, SDR42E1, RSPH6A, PPP1R3F, LRRC3, WNT3,
WDR55, ZNF441, AURKAIP1, PTPRF, GDF15, PRELP, ARHGAP42, MRPS18C, PCBP4, ARIH2, TEKT2, POLH, WDR24, H4C11, MYOM3, C19orf85, NFIX, PCGF1, PITX2, EIF4G1, UFSP1, AP5B1, FGF23, NPR2, SNX11,
ACP2, STIP1, PRSS3, POLR3GL, CHAF1A, SIPA1, TRIM54, ERMAP, CCDC63, SFXN4, JSRP1, SSRP1, TERB2, FAM161B, C4orf51, ZNF335, ZNF98, CNKSR1, RAI2, PDZD7, TANGO6, DAPK2, HAP1, OCEL1, EFCC1,
PHYHIP, ZNF462, PMP22, HDGFL2, IL22RA1, OXSM, GUCA1B, AFAP1L2, CACFD1, TBC1D15, PLA2R1, AGAP9, LIN7B, ZNF607, AKAP5, AHSP, LETM2, KLHL32, FBXL15, SNX15, TPRG1, RHCG, MYBPC2, RAPGEFL1, SEMA6C,
IL18BP, TMEM269, MBD6, ABHD13, CR2, C17orf107, THNSL2, TCEAL1, FAM110D, TKFC, SLC26A5, NTF3, SRRM5, LZTR1, C1QTNF12, ZNF630, TGM1, ASCL2, LMF2, ACSF2, BTN3A2, KCNB1, TRIM68, ALG11, CORO2B,
ABHD1, TMC2, SPSB1, UBE2I, CCL17, CCDC51, FUZ, REEP6, MEF2C, GABBR2, ME3, PROM2, LDHD, EYA2, SLC4A4, CD200R1L, ADGRD2, GNRHR, FNDC9, TMEM143, ADAM32, ADAMTS17, EHD1, AGGF1, FBXW12,
IRX4, ENTPD2, ANGPTL2, HERC3, TTC31, GNPAT, CCNE2, C8orf58, PRKAR1B, MOB2, SPAG6, NSG2, INSL6, LIMS2, CHPF2, ABCB8, CDH18, PTH2, ZMAT5, MFN1, NAGPA, PNLIPRP1, NCMAP, HEYL, PTPRQ,
CTSH, CELSR3, SUN2, CDKL4, ENO3, MVK, OPLAH, CAPN7, AEN, PCDH9
